Organism: Homo sapiens
Source: CM4AI KOLF21J CRISPRi Gene Perturbation Atlas, Harmonizome

Up-regulated genes (299):
FGF1, PSCA, AAMDC, CPA2, ALOX15, PLEKHG7, KRTAP4-1, CIROZ, ASCL1, MOGAT1, IRF4, PIAS1, ENTHD1, CSF2RB, BBS5, CELA3A, KRT15, LYL1, PLA2G5, TBC1D32, RBM4, C11orf97, PRAM1, B3GNT9, NECTIN4,
SEC61A1, ZNF71, SLC25A52, KCNJ1, GOLGA6D, APBB1, FGF11, IFNK, TM7SF3, ASTL, S100A11, ZNF529, RTN4RL1, DCT, ZNF492, PCDHB9, ARHGAP31, CREB3L3, ANKRD10, RGMA, FAM153A, IL6, PAPOLG, PRSS54, SHROOM2,
H1-8, INCA1, MYEOV, HTR4, TBATA, CCAR2, PCNX3, SPDEF, CYP1A1, OR2B11, TSSK1B, SRRM4, GSTT2, CIMIP4, SNRPA1, BOLA2, PENK, PAX6, PROB1, SAMD5, SLC23A3, MYO7B, FAT1, SLC7A4, FOXP3,
ART1, PSG9, PCDHGA4, TENT5D, DZIP1, FADS6, OR56B4, FGR, KCNC2, ANKRD34A, CCDC17, NPIPB15, CD8B2, PRKCQ, PRB1, GNMT, CNOT8, OR14A2, PCDHB13, PRDM1, KCNIP3, CIMIP6, CTSD, NPR3, GIT2,
TBC1D5, RASA4, COX6A2, LRRC31, SIN3A, TMEM41A, NOX3, SLC17A8, KLLN, BSG, CNGB1, MPIG6B, NPFFR1, AKNAD1, RAB7B, CTAG2, SCNN1B, ZNF41, RHEX, ALG12, SLC9A2, SLC35G5, CLDN5, CD300A, OR52N5,
CHEK2, MRC1, NDP, SERPINE3, PAGE4, PTPN20, F7, GPR20, FOLR1, SPEF1, MOAP1, FSD1, MANF, ISLR2, MRGPRX3, PHGR1, KRT20, GRAPL, SF3A3, GSTA1, TAS2R5, CADPS, LRRC32, ABHD4, POF1B,
CENPVL1, SIX2, CLMB, PCDHGA9, GRXCR2, ZXDC, DHX57, HMX3, KIAA1671, C1QTNF1, OR2H2, LIX1L, C1orf53, NIPBL, GCM2, PKIB, GATA3, BTNL2, VCPKMT, SULT2B1, S100A3, AMDHD1, XKR3, TAB1, EDAR,
GPR37L1, MPL, FGFBP2, GPR132, GRM4, NOTCH2NLB, OCLN, GCSAML, CCR9, CGA, CIMIP2B, IFI6, SLC12A3, CSNK2A3, NDUFB10, PRR4, UROC1, EIF2S3B, TTC29, ZNF831, HAVCR1, AANAT, DDX59, MCPH1, S100A4,
RIMS4, THEMIS, SLC26A4, LTBP1, GRM6, SPI1, CLEC5A, CSNK2A2IP, TSPAN32, GDNF, PLCXD3, RARRES1, BUB1B-PAK6, ATXN7L2, LSMEM1, TMEM151A, ARSH, OR10G4, SPEM2, SS18L1, GREP1, TM4SF1, NSMCE1, STK38L, PRG2,
FPR3, CD79A, ARHGAP36, NLRP10, ZNF233, SLCO2A1, GBP1, MUC20, FAM13B, MS4A6E, ATP6V1G2, CPHXL2, ANGPTL3, ZFP57, PCDHGB3, NEUROG3, RUSC1, PRDM12, BLTP3B, LNX2, CLMP, BCL2L2, TRPM8, IGFBP5, SQOR,
TSHZ1, SPINK13, XAF1, DNAI1, VPS35, GSTT2B, HIBCH, AQP1, PROK1, MARK2, ROPN1B, LOC124903233, IL1R1, SLC22A25, POP5, CD27, TEKT5, DRG2, MAF, EDN1, MNX1, FAM110D, RSPO4, C20orf204, KRABD1,
PELP1, C16orf78, GPR4, SCGN, TM4SF20, ZMYND15, CTRB1, CDKL5, PAG1, NPPA, PEAK3, CNTN6, TAL2, PCDHB10, ITIH2, ISM2, CD19, PRKD2, RBM24, SRD5A2, SPMIP8, SOX18, ZIC4, SRSF12

Silenced gene: FAM117A
